BRD-K88278225_-666_A375_6.0_h_10.0_um
Homo sapiens, Harmonizome dataset LINCS L1000 CMAP Signatures of Differentially Expressed Genes for Small Molecules

Set type: small molecule perturbation
Association: gene-small molecule associations by differential expression of gene following small molecule perturbation
Measurement: gene expression by L1000 assay

Increased expression (127):
C1orf115, SLC34A2, FCER1A, DAXX, SCGB1D2, CFB, CLC, MPO, EIF5A, RASGRP1, WT1, H2BC5, ELANE, MTSS1, TBC1D9, CACNA2D2, LYZ, IGLV2-23, DUSP5, DRAM1, FTH1, NTS, SOD2, DEFA4, PTGS1,
REEP5, SORBS2, TNFRSF11B, 1060P11.3, ITM2A, HBB, PGAP4, TENT5C, VTCN1, CLU, H2BC8, GALNT14, ERBB4, H1-2, BHLHE41, MUC16, JCHAIN, ELF3, CD52, EXT1, C3, AK5, TRD, DENND2D, ADA2,
CA12, SRGN, ENC1, LXN, PLAAT4, CPB1, PNMA8A, STIMATE, HBE1, CTSZ, CITED2, NRGN, BEX4, ISYNA1, MBTPS1, CREM, ACAT2, SERPINB9, RAB20, EPAS1, CFD, STAT4, CP, CNOT4, ZC3H12A,
CD55, TM4SF1, RAPGEF5, JUP, STC2, ST6GALNAC5, TPD52L1, SLC25A14, LDOC1, EPS8L1, PRKAR2B, CCL5, TSPAN12, CRABP2, FOLR1, CHI3L1, DHCR24, BID, DEPTOR, CRYM, USP1, QPCT, DLK1, ARHGAP29, EZR,
PDZK1IP1, DPP4, CDH6, SLC11A2, PPP1R3C, NELL2, NNMT, BCAM, KCNJ2, PEG3, CA2, WFDC2, MAN1A1, TUBA4A, NUDT11, FGFR3, TMSB15A, KRT18, PLBD1, MAP7, CILP, VAV3, G0S2, GNLY, PDE4B,
HBD, TBC1D9B

Decreased expression (71):
- CAPRIN2 (caprin family member 2)
- UTP14A (UTP14A small subunit processome component)
- PCDH9 (protocadherin 9)
- MED1 (mediator complex subunit 1)
- AIM2 (absent in melanoma 2)
- REV3L (REV3 like, DNA directed polymerase zeta catalytic subunit)
- C14orf132 (chromosome 14 open reading frame 132)
- ACP6 (acid phosphatase 6, lysophosphatidic)
- EDNRB (endothelin receptor type B)
- SEH1L (SEH1 like nucleoporin)
- MFAP2 (microfibril associated protein 2)
- TUBB2A (tubulin beta 2A class IIa)
- MSX1 (msh homeobox 1)
- EIF5 (eukaryotic translation initiation factor 5)
- MARCKS (myristoylated alanine rich protein kinase C substrate)
- GPM6B (glycoprotein M6B)
- MLEC (malectin)
- TRIM9 (tripartite motif containing 9)
- CSRP2 (cysteine and glycine rich protein 2)
- NIP7 (nucleolar pre-rRNA processing protein NIP7)
- TUBB2B (tubulin beta 2B class IIb)
- PSMB8 (proteasome 20S subunit beta 8)
- TFF3 (trefoil factor 3)
- PLP1 (proteolipid protein 1)
- ALDH1A3 (aldehyde dehydrogenase 1 family member A3)
- HEY1 (hes related family bHLH transcription factor with YRPW motif 1)
- LYPLA1 (lysophospholipase 1)
- PLS3 (plastin 3)
- CLIC4 (CLIC family member 4)
- CALM1 (calmodulin 1)
- ID3 (inhibitor of DNA binding 3)
- MYBPC1 (myosin binding protein C1)
- NEAT1 (nuclear paraspeckle assembly transcript 1)
- MATN2 (matrilin 2)
- DKK1 (dickkopf Wnt signaling pathway inhibitor 1)
- WSB1 (WD repeat and SOCS box containing 1)
- GOLGA8A (golgin A8 family member A)
- SLC39A6 (solute carrier family 39 member 6)
- BMP2 (bone morphogenetic protein 2)
- IGF1R (insulin like growth factor 1 receptor)
- TLCD3A (TLC domain containing 3A)
- NAV2 (neuron navigator 2)
- TYRP1 (tyrosinase related protein 1)
- AHNAK2 (AHNAK nucleoprotein 2)
- LAMC1 (laminin subunit gamma 1)
- PIK3R1 (phosphoinositide-3-kinase regulatory subunit 1)
- AP1S2 (adaptor related protein complex 1 subunit sigma 2)
- HPGD (15-hydroxyprostaglandin dehydrogenase)
- FABP5 (fatty acid binding protein 5)
- FABP7 (fatty acid binding protein 7)
- PNMA2 (PNMA family member 2)
- PFN2 (profilin 2)
- ANXA5 (annexin A5)
- TIMP3 (TIMP metallopeptidase inhibitor 3)
- PTPRZ1 (protein tyrosine phosphatase receptor type Z1)
- PLEKHB1 (pleckstrin homology domain containing B1)
- HSPB8 (heat shock protein family B (small) member 8)
- SPRY2 (sprouty RTK signaling antagonist 2)
- PLN (phospholamban)
- FHL1 (four and a half LIM domains 1)
- SRPX (sushi repeat containing protein X-linked)
- ENO2 (enolase 2)
- PPP2R5E (protein phosphatase 2 regulatory subunit B'epsilon)
- CELF2 (CUGBP Elav-like family member 2)
- AKT3 (AKT serine/threonine kinase 3)
- SPINK1 (serine peptidase inhibitor Kazal type 1)
- ATP2B4 (ATPase plasma membrane Ca2+ transporting 4)
- FERMT1 (FERM domain containing kindlin 1)
- IMPA1 (inositol monophosphatase 1)
- ADH5 (alcohol dehydrogenase 5 (class III), chi polypeptide)
- SORBS1 (sorbin and SH3 domain containing 1)
